Organism: Rattus norvegicus
Source: Enrichr library DrugMatrix
Set type: genes differentially expressed in rat or human cells and tissues after a compound
Resource: https://ntp.niehs.nih.gov/drugmatrix/

Up-regulated or higher (330):
Abcb11, Abcc2, Acadl, Acsm2, Adamtsl4, Agt, Akr1c14, Akr1d1, Alas1, Aox1, Ap1ar, Apcs, Apoa1, Apoa5, Apoe, Arf4, Aspg, Atp5mc1, Atp5mc2, Atp5pb, Atp5po, Atp6ap2, Atp6v1f, Avpr1a, Azgp1,
Baat, Babam2, Bet1, Bkgd, Bnip3l, Bsg, Btf3, Bzw1, C17h6orf62-ps1, C1h11orf58, C1qa, C1qb, C1qbp, C1qc, Ca3, Ca5a, Calm2, Canx, Ccl6, Cd14, Cd63, Cept1, CES5, Chka, Cib1,
Cisd1, Cks1b, Clec4f, Clpx, Cmpk1, Copb2, Copz1, Cox5a, Crem, Crot, Csrp1, Cth, Ctsl, Ctss, Cuta, Cyb5a, Cyp1a1, Cyp1a2, Cyp2a2, Cyp2c22, Cyp2c6, Cyp3a18, Cyp3a23-3a1, Dcxr, Ddx6,
Dhrs3, Dhtkd1, Dio1, Dlat, Dmgdh, Dnajb9, Dstn, Ebp, Eci3, Ei24, Eif2s1, Eif2s2, Eif4e2, Emc3, Ephx1, Etf1, Ethe1, Fads1, Fads2, Fah, Fahd2a, Fam98a, Fbp1, Fcna, Fermt2,
Fmo5, Fndc3b, Ftcd, Fzd5, G3bp2, Gabarap, Gadd45a, Gamt, Gc, Gch1, Gckr, Gdi2, Gjb1, Gk, Gls2, Glyatl2, Gnpnat1, Grhpr, Grpel1, Gspt1, Gsr, Gsta2, Gstm1, Gsta3, Guk1, Hacl1,
Hadh, Herpud1, Hmgn1, Hprt1, Hspa13, Hspa5, Hspb8, Hspe1, Icam1, Idi1, Inmt, Insig2, Itih3, Itih4, Itpa, Jagn1, Kynu, Lactb2, Lage3, Lamtor1, Ldha, Ldhal1, Lman1, Lrp1, Lrpprc,
Lsm5, Macroh2a1, Mal2, Manba, Manf, Marchf6, Mbl1, Mdh2, Mgst1, Mpnd, Mrpl17, Mrps24, Mrps35, Msmo1, Mst1, Mtch2, Myh9, Naxe, Ncln, Ndufa5, Ndufaf8, Ndufb8, Nedd4, Nek7, Nherf1,
Nifk, Ninj1, Nipsnap1, Nit2, Nme2, Notch2, Nptxr, Nqo1, Nr0b2, Oas1k, Osbpl9, Osgin1, Oxa1l, P2ry2, P4hb, Pdlim1, Pfdn1, Pfdn5, Pgam1, Pgcka1, Pgk1, Pgrmc1, Pip5k1c, Plau, Plbd2,
Polg2, Pon1, Pon2, Ppif, Ppp2r1b, Prdx1, Psat1, Psma1, Psma2, Psma4, Psma5, Psma6, Psmb3, Psmc1, Psmc2, Psmc5, Psmd2, Psmd3, Psmd4, Psmd6, Psmd9, Psme1, Psme2, Pttg1ip, Rab11a,
Rab38, Rab5if, Rad23b, Raly, Ran, Rbp1, Rcbtb2, Rdh10, Rfc1, RGD1309362, RGD1561181, RGD1564906, RGD1565157, RGD1565889, Rnf139, Rnf5, Rpl10, Rpl10a, Rpl12, Rpl18, Rpl32, Rps10, Rps11, Rps15, Rps17,
Rps19, Rps3a, Rps6, Rpsa, Rraga, Rrbp1, Sar1b, Sc5d, Sdf2l1, Sdhd, Sec11a, Sec22b, Sec23b, Selenow, Sephs2, Serp1, Shb, Shmt2, Slc10a1, Slc22a1, Slc22a18, Slc6a13, Slco1a1, Smim14, Snrnp25,
Sod1, Srd5a1, Srm, Srsf11, Ssr2, Stap2, Stard10, Stbd1, Stt3b, Stx18, Stx5, Sub1, Sult1b1, Sult1e1, Sult2a1, Tacr1, Taldo1, Tfg, Tfrc, Thada, Timm10, Timm23, Tln2, Tmed2, Tmed7,
Tmed9, Tmem126a, Tmem135, Tmem53, Tmem97, Tmem9b, Tmub1, Tob2, Tpsb2, Tpst2, Tpt1, Trir, Tsku, Tuba1b, Tubb4b, Tyrobp, Ubl3, Ubr4, UGT1A6, Uqcrc2, Uqcrh, Urah, Uso1, Usp14, Vkorc1,
Vps29, Xirp1, Yipf5, Ypel3

Down-regulated or lower (270):
Enpep, Pfkfb1, Cox7b, Capn15, Ccdc80, LOC120102456, Crym, Banf1, Hsd17b10, Rpl39, Tmt1a, Psmd12, Tm4sf4, Stac3, Immt, Gbe1, Pitpnb, Hsd17b2, Gnmt, Dlg1, Txnip, Abat, Hdip1, Ppp4r3a, Itga7,
Gys2, Nfib, Perp, Msrb1, Erlin1, Mtarc2, Swi5, Smap2, Enpp2, Tomm22, Dpys, Arhgef19, Tmem176a, Faap24, Cdo1, Furin, Chdh, Tst, Hnrnpk, Popdc2, Psme4, Pts, Map2k5, Retsat, Pgap6,
Ces1c, Sumo3, Acaa2, Tmem38b, Pnpla2, Degs1, Kcna2, Serpina3m, Tsc22d1, Txn1, Inhbe, Slc38a3, Acp2, Numb, Pklr, Lipc, Sparc, H1f0, Slc2a2, Dusp2, Cp, Cldn3, Nr1h4, Tm9sf2, Acox1,
Pdia3, Gsap, Pah, C3, Rai14, Gstt3, Kat2b, Depp1, C13h1orf115, Ces1e, Cpt1a, Nr1i2, Mrpl16, LOC679725, Cyp8b1, Cxcl12, Slc40a1, Park7, Slc37a4, Aldh6a1, Chchd3, Ndufa10l1, Cyp2e1, Slc25a30, Kank1,
C9, Hmga2, Mgat3, Ang, Use1, Psmb4, Decr1, Lamp1, Adh4, Ndufv2, Tmem256, Pkdcc, Mat1a, Serpina3c, Mgat4b, Eef1b2, Rab17, Abcc6, Cideb, Tmem183a, Selenop, Asxl1, Mmp2, Mfn2, Prph,
Pck1, Enpp3, Atp5mc3, Apoc1, Vtn, Acadvl, Vps51, Scn4a, Rbm8a, Olig1, Pld2, Atp5f1c, Etfb, Id2, Nudt7, Ndel1, Haao, Isca2, G6pc1, Zfp36l1, Rcl1, Hmgcs1, Hspa8, Tollip, Fmo1,
Tnf, Stag1, Nipsnap3a, Slc25a25, Rnase4, Acat1, Dlc1, Creg1, Ugp2, Cops9, Cyp2c11, Cdc42, Aldh3a2, Nrbp2, Alb, Anapc11, Atp5f1a, Rdh16, Pccb, Mrpl30, Mrps7, Slc16a1, Serpina3n, Prkd3, Arg1,
Cnn3, Serpina11, Havcr1, Dnpep, Rpl6, Hp, Fabp1, Amfr, Sccpdh, Csad, Bri3, Vdac2, Pxmp2, HSD3B, Hhex, Adipor2, Ctdsp1, Dapk1, Glod5, Adh1c, Tspan12, Plg, Anp32a, Fbxw5, Fgb,
Plpp3, Pyroxd2, Slco2b1, Rps8, Adora3, Cdh1, Hsd17b6, Ppp1r3c, Sorbs1, Cpb2, Ap3m1, Serpina10, Pemt, Comt, Pecr, Scoc, Ctsh, Pkig, Pigr, Pacc1, Nr1h3, Hadhb, Tspan31, Stat2, Tmem150a,
Eif5, Cnppd1, Pabir1, Calm3, Sult1a1, Mcee, Sdc2, Rida, Apoa2, Prdx4, Nupr1, G0s2, Rnf19a, Ankrd46, Rarres2, Csde1, As3mt, Acly, Lamp2, Ugdh, Amacr, Laptm4b, Fahd1, C18h18orf32, Dgat2,
Cyp2f4, Cisd3, Glul, Tcp1, Fbxo9, Hrg, Ahcy, Secisbp2l, Aadat, Ppcs, Sdhb, Hao2, Nlgn2, Jade1, Mrpl28, Fetub, Uox, Bckdhb, Papss1, Acadm

Set: Clotrimazole-52 mg/kg in Corn Oil-Rat-Liver-0.25d
